Organism: Homo sapiens
Source: CM4AI KOLF21J CRISPRi Gene Perturbation Atlas, Harmonizome

Up-regulated genes (305):
ARL14EPL, AMH, FOXJ1, SLC6A2, PTK2B, LRRC66, MAP3K19, MLIP, FMOD, RPS8, NBPF8, PRDM6, TGM1, TLE7, TPT1, GAGE10, ALDH3B2, MZB1, TTC36, MIA, PRSS12, SEMA3E, UGP2, ISM2, SNAPC2,
PRDX1, GP1BB, RPL12, GPR146, FTL, RPL30, GGT6, ZNF770, TIE1, LCN2, HSD17B2, PHGDH, CYP2C19, CACNA2D4, OR7D2, ACP4, INHBC, FKBP7, SYNPO2L, PRRT4, FKBP10, RPL18, DCUN1D3, MYO1G, GJA5,
ITGAM, KLK7, TBCA, CCR3, MMP20, PLXDC2, B3GNT3, TMC3, ICAM4, BTBD16, CRYAA, LURAP1, MYMK, PTGS1, BFSP2, RPL26, GYG1, USP3, TMEM215, ELMOD1, TG, NXNL1, ANKRD33, FOXK1, SEMA6A,
CFAP73, RPS2, SLC25A1, RP1, POU3F1, GALR3, ITM2C, SMCO2, GOLGA8T, MLN, SHBG, TAFA3, SLC2A7, TUBB2A, C20orf204, RPLP1, ABCC2, UPK3B, BHLHE40, RTBDN, INAFM1, CTXN2, NEBL, GAS1, LPIN2,
ARID3C, AOC3, GZMM, NTRK2, PLEK2, TRHR, KCNH6, CHRD, PPIL6, MPPED1, PMEL, ZNF593OS, HTR6, FNBP1, SYCP2L, THPO, FAM167A, ACAT1, CDKAL1, SMAD3, C11orf98, BOLL, CFHR5, IRF8, ZNF627,
ZFAND1, B3GALT2, CPZ, TIMD4, HDAC11, CASS4, GORASP2, TMEM44, CDT1, SOSTDC1, LARGE1, MCHR1, SGCZ, PDE4D, RNF169, C8orf74, IL10RA, ZNF17, DPF3, SYBU, RPS12, RBFOX1, COL11A2, RPL3L, SKOR2,
EIF4E1B, ARID4A, RPS5, CYSLTR1, CTSS, RPS24, PHKA1, BEND3, AMIGO3, SOX21, NDST3, SIX3, C5orf58, CDKN2D, GFRA3, GALNT9, CYP4Z1, RPL22, CHRND, ZNF492, KCNS1, RPL4, CPLX1, DRC5, ADCY9,
E2F5, CSNK2A3, SLC25A6, ROBO4, AMOT, ADPRH, TIMP3, OTOA, LAMP3, RPS3A, IFITM10, MMP28, GH2, TGFBR3L, ATG9B, TRPM2, SPMIP10, RPL3, ZNF365, MED28, ATP5F1E, PPP1R3C, RIMBP2, MAGEB17, RPL32,
PIK3C2G, DNAJC5B, ETNK1, RPS14, NR5A1, PRB1, MPIG6B, RPL13A, CLCA2, RPS15A, BMP4, PCDHGB7, SLC39A4, ASGR2, KCNF1, TPPP3, TMPRSS5, RPSA, CHRNB2, RAB26, FTH1, LIMS4, ASPA, TMEM61, FAM110D,
SYCE1L, ACSS2, CYP2S1, CLDN9, RETREG2, DDX60L, SLC46A3, CPB2, NMRK2, RPL7, AADACL3, LEFTY2, SPINK2, GAN, IFNK, OR56A4, ACRBP, CYP27B1, RNF148, LRRC43, CHIC1, CISH, CCDC163, LAMP5, FMO2,
GPR78, SAMD10, GBF1, HTR3A, LRRC56, RPL27A, CDH9, MT1X, FEZ2, B4GALT1, IMPG1, CFHR3, MYOCOS, VSX1, MYL12B, FAIM2, SPDEF, PTGER3, RPL19, PCDHGB1, PSCA, ABTB3, ZAR1L, RIBC2, CARD11,
AANAT, C16orf86, FAM177B, FAM219B, SMYD1, IL5RA, CH25H, USH1G, PDCD1LG2, FAM81B, GNG8, C1QTNF1, SLC36A3, ALDH3B1, SERPINF1, PRELID1, NEK7, TMEM100, PCDHB6, SLC25A33, DBH, GLB1L, PHACTR1, LGALS2, CD274,
GCSAML, SGCG, PIAS2, ACLY, HCK

Silenced gene: CYB5RL
